Organism: Homo sapiens
Source: Enrichr library RNAseq Automatic GEO Signatures Human
Set type: genes differentially expressed between conditions of a GEO RNA-seq study

Up-regulated or higher (250):
HMGCR ADPGK CHD4 FLNA CCT2 MSMO1 PKM HSPA8P9 HNRNPA3P3 FLNB EIF4HP1 YWHAH DHCR7 CCT6A CYB5B ANKRD50 ATP10D H2BC17 RBM4 G3BP2 MYL6 RRM1 RPSAP75 HNRNPA1P15 CORO1C
SCD H2BC11 GTSE1 EIF4A1P10 RPL29 AIFM1 RPL11 H3C1 HNRNPA2B1 HNRNPM PGD SERPINB9 HSP90AB1 GPC4 DBN1 PPIB GAPDHP61 TALDO1 DIAPH1 HMGB1P5 DBI SYPL1 UMPS G3BP1 GAPDH
EIF5AP4 HSPA8P8 H4C16 HNRNPA1P26 RPL23A RP1-34B20.21 COX6B1 HSBP1 HPRT1 PDIA4 ATP5MC3 HNRNPF ID3 RABGGTB RRM2 PGAM1 PGM2 H2BC10 PEG10 GYG1 SCAND3 SF3B3 FEN1 ATP2C1 DHCR24
TUBB HSP90AB3P POLR2H AHSA1 AC096949.1 DTL H2BC8 NELFCD RPA1 IQGAP1 BST2 TXNDC17 ITM2A FADS2 RPS4X ARHGDIA TUBA1C HSPA8P1 COX7C DHX9 HPGD HSP90AA1 CYP51A1 HNRNPL PGRMC1
PGK1 TSLIG3A NPM1P27 SLBP CTNNB1 MT-CO2 SPIN4 PAICS SPTAN1 SELENOI NDUFA2 TUBB2B PRDX1 HNRNPA3P6 MAT2B ACTG2 CACYBPP2 CCT8 AMOT PCLAF POLA2 DCPH1 TUBBP1 RPL22L1 CALD1
TUBA4A VCL NPM1P29 H2BC7 PFN1 FCGR2A PPM1G SLC5A3 NDUFAB1 VIM TUBB3 ANXA1 SLC16A10 RP11-439L8.2 PARP1 ARPC4 ACAT2 BYSL DDT CAPNS1 INSIG1 CTNND1 EEF1A1P17 GAPDHP29 HYCC1
H4C5 HSPH1 H1-4 MCM6 LMNB1 TOMM22 HSPE1 TFRC HSPA8 GALNT5 SQLE VDAC1P5 H1-3 RPL41 PRDX2 DDX24 HNRNPA1P21 RP11-440K22.1 ANXA2 H2BC15 ENO1P1 RBBP7 HNRNPA1P63 HSPD1 PEBP1
MT-ND4 COX7B LPCAT1 SERBP1 NSDHL HSP90AB2P HNRNPA1L3 RPL21P116 ARL6IP5 NDUFC2-KCTD14 AFG3L2 APEX1 UBAP2L LUC7L RP11-50D9.1 SLC25A5P1 WDR77 COMMD4 MAD2L1 CTSV RPL7A COPS9 CAPRIN1 LDLR CNN3
RPLP1 HMGCS1 SRSF7 BAG2 PET100 C1QBP TCP1 HJURP PCDH18 HSPA4L SPTBN1 OTX2 NPM1P14 ITM2B CALR MGST1 H4C2 HNRNPA1 TUBAP2 MYO10 H1-2 FDFT1 CAND1 H4C9 RP11-613M5.2
KIF20A RAN LDHA MT-CO3 RFC3 PPIA PARK7 HNRNPH2 HSP90AA2P CDH6 ATF4 H2AC4 MCM4 YBX1P10 H3C10 UQCRFS1 G6PD TRIM22 MDH1 H4C8 ANLN H3C12 H2AC6 COL4A5 HNRNPA3P7

Down-regulated or lower (250):
AARS1, ABCB5, ACAP2, ACBD6, ACTMAP, ADD2, AEN, AFF2, AHCYL1, AK3, AKAP8L, AKNA, ALCAM, ALDH1A2, ANAPC11, ARFGEF3, ARHGEF2, ASAH1, ASH2L, ASNS, ASS1, ATF5, ATF6, ATXN2L, BAD,
BEST1, BRD4, BUD23, BUD31, BZW1P2, C12orf75, CAMK2D, CARMIL1, CARS1, CCND2, CCNL1, CCPG1, CD55, CDKN1A, CEBPG, CEBPZOS, CHL1, CLGN, CLIC4, CNOT1, CNTNAP2, COLGALT2, COPA, CPSF1, CRABP1,
CRLF1, CTSB, DNAJB9, DOCK3, DOCK5, DPYSL3, DYNLL1P1, ECI1, ECPAS, EGR3, EIF1, EIF4EBP1, ELP3, ENAH, EPRS1, ERCC1, ERFE, ESRP1, EXOSC8, FBLIM1, FBLN5, FGFR1, FLT4, FN1, FOSB,
FOSL1, FRAS1, FREM3, FSTL4, FYN, GABRA5, GADD45A, GARS1, GDF15, GFPT1, GOLGA2P7, GPKOW, GPM6A, GPR160, H2AC7, H3P4, HAX1, HCK, HERPUD1, HLA-B, HLA-C, HSPA9, IARS1, IER2, IER5,
IRS2, ITPR1, ITPR2, JAM2, JMY, JUN, JUND, KBTBD11, KLF4, KMT5A, KNTC1, KRT10, LAMB1, LAMP3, LARS1, LIN7A, LONP1, LOXL2, LRP1, MACROD1, MACROH2A2, MAF, MAN2C1, MAP2K5, MARS1,
MDM2, MFAP2, MGMT, MIDN, MLLT3, MOXD1, MRPL24, MTA1, MUC4, MYO1D, MYO5B, NBAS, NBEA, NEDD4, NEK3, NEO1, NEXMIF, NGEF, NIBAN1, NPDC1, OTUD4, P4HA2, PALM3, PAN2, PCK2,
PCM1, PDGFRA, PEA15, PHGDH, PHKA1, PHLDA3, PHPT1, PLK2, PLXNC1, PMF1-BGLAP, PNMA2, POLR2J3, PPP2R3C, PRKDC, PSAT1, PTEN, PTP4A1, RAD23A, RASL11A, RBM42, RBP1, RBPMS, RCOR2, RFLNA, RNF187,
RNF213, RP1-292B18.1, RP11-466H18.1, RP11-51O6.1, RPL23AP42, RPL5P34, RPL7P1, RPL9, RPS20P35, RPS27L, RSL24D1P1, RUSF1, S100A11, SARS1, SDHB, SDK1, SEL1L, SEPTIN3, SERPINE2, SERPINF1, SGCG, SHMT2, SLC2A4, SLC6A9, SLC7A11,
SLIT2, SLIT3, SMIM19, SNTB1, SORBS3, SPG11, STAC, TAFAZZIN, TCEA1, TCEAL2, TLE5, TLN2, TM6SF1, TMC5, TMEM47, TMEM59L, TNFRSF10A, TNFRSF10B, TNFRSF10D, TNKS, TOP2A, TP53INP1, TPD52L1, TRAPPC9, TRIB3,
TSEN15, TSPAN7, TSPO, TTC17, TWIST2, UBC, UBE2S, UBR4, UGGT2, UTF1, VCAN, VEGFA, VPS13B, VPS16, WARS1, WDR74, WIPF1, WIPF3, WIPI1, WNK1, XBP1, XPOT, YARS1, YBX3, ZNF460

Set: Zcchc4 Catalyses 28S Ribosomal GSE128994 1
Study: GSE128994
